CPC006 H1299 6H-BRD-K04853698-10.0
Homo sapiens, Enrichr library LINCS L1000 Chem Pert

Set type: genes differentially expressed after treatment with a drug or compound
Resource: https://clue.io/

Up-regulated or higher (103):
AASS ADAMTS7 ADCYAP1 ADSL AGO2 AGRN AKIRIN2-AS1 AP1S2 AQP1 ARHGAP28 ARHGAP33 ARHGAP35 ARHGEF3 ARID4B ARPP19 AURKA BRCA2 BRWD1 C11orf71 CACNA2D2 CALU CAPG CARMIL1 CEBPD CFH
CLDN7 CLIP1 CMPK1 COCH COPS7B COPS8 CPD CYP51A1 DDX31 DKK3 DPM2 DTNA EN1 ENDOU FBXO21 GPR107 GTF2H2B HAVCR1 HEXIM1 HIPK3 HLF HMOX1 HNF4G HOMER2 HSPG2
HUS1 IGF1R INHBE INTS9 ITCH ITGBL1 KAT8 KCNK5 KCNN4 LAP3 LMO4 LOC100508797 LPAL2 LRPAP1 MEAK7 MRPL15 MTA1 NABP1 NCK1 NEU2 NPTN NR2E3 NRP1 NRXN2 OR1D2
PATJ PLCE1 POU4F2 PPCDC PPP1CA PPP2R5B PPP6R1 PRCP PSORS1C2 PTMA RAMP2 SFI1 SLC30A3 SMNDC1 SRCAP STK38 STUM SYNRG TBC1D1 TCP10L3 TDRD3 TLL2 TNIK TPI1 TRPM3
UBQLN2 UCP3 ZWINT

Down-regulated or lower (81):
- RSU1 (Ras suppressor protein 1)
- EGR1 (early growth response 1)
- CHRNA4 (cholinergic receptor nicotinic alpha 4 subunit)
- NUS1P3 (NUS1 pseudogene 3)
- CYB5B (cytochrome b5 type B)
- BRCA2 (BRCA2 DNA repair associated)
- FGF9 (fibroblast growth factor 9)
- SYPL1 (synaptophysin like 1)
- CDK6 (cyclin dependent kinase 6)
- FHL1 (four and a half LIM domains 1)
- AMOT (angiomotin)
- RARB (retinoic acid receptor beta)
- FGFR2 (fibroblast growth factor receptor 2)
- CHEK2 (checkpoint kinase 2)
- DNAJC9 (DnaJ heat shock protein family (Hsp40) member C9)
- NR2F6 (nuclear receptor subfamily 2 group F member 6)
- STAT5B (signal transducer and activator of transcription 5B)
- GOLGA7 (golgin A7)
- APIP (APAF1 interacting protein)
- DAXX (death domain associated protein)
- DENR (density regulated re-initiation and release factor)
- AKT3 (AKT serine/threonine kinase 3)
- GALR3 (galanin receptor 3)
- CPNE6 (copine 6)
- AAGAB (alpha and gamma adaptin binding protein)
- EEF1D (eukaryotic translation elongation factor 1 delta)
- BRD4 (bromodomain containing 4)
- CEP83 (centrosomal protein 83)
- RAB27A (RAB27A, member RAS oncogene family)
- AKR7A3 (aldo-keto reductase family 7 member A3)
- PMPCA (peptidase, mitochondrial processing subunit alpha)
- RECK (reversion inducing cysteine rich protein with kazal motifs)
- PIGB (phosphatidylinositol glycan anchor biosynthesis class B)
- ITGB3 (integrin subunit beta 3)
- COPB2 (coat protein complex I subunit beta 2)
- ADIPOR1 (adiponectin receptor 1)
- KDSR (3-ketodihydrosphingosine reductase)
- DDR2 (discoidin domain receptor tyrosine kinase 2)
- ADCY2 (adenylate cyclase 2)
- C19orf53 (chromosome 19 open reading frame 53)
- CABP5 (calcium binding protein 5)
- ASGR2 (asialoglycoprotein receptor 2)
- LINC00574 (long independently transcribed non-coding RNA 574)
- CSTF1 (cleavage stimulation factor subunit 1)
- GNAI2 (G protein subunit alpha i2)
- APOC4 (apolipoprotein C4)
- NPBWR2 (neuropeptides B and W receptor 2)
- EXT2 (exostosin glycosyltransferase 2)
- DAG1 (dystroglycan 1)
- EML3 (EMAP like 3)
- ATXN7L1 (ataxin 7 like 1)
- ZMYND11 (zinc finger MYND-type containing 11)
- ECEL1 (endothelin converting enzyme like 1)
- IL1B (interleukin 1 beta)
- PNLIPRP2 (pancreatic lipase related protein 2 (gene/pseudogene))
- FAM222B (family with sequence similarity 222 member B)
- EPS8 (EGFR pathway substrate 8, signaling adaptor)
- LRP10 (LDL receptor related protein 10)
- UBE2L6 (ubiquitin conjugating enzyme E2 L6)
- CALM3 (calmodulin 3)
- HSD17B12 (hydroxysteroid 17-beta dehydrogenase 12)
- MELK (maternal embryonic leucine zipper kinase)
- ABHD6 (abhydrolase domain containing 6, acylglycerol lipase)
- BMP1 (bone morphogenetic protein 1)
- LYRM1 (LYR motif containing 1)
- EXTL1 (exostosin like glycosyltransferase 1)
- CDK10 (cyclin dependent kinase 10)
- GNPDA1 (glucosamine-6-phosphate deaminase 1)
- CEACAM5 (CEA cell adhesion molecule 5)
- ARHGAP25 (Rho GTPase activating protein 25)
- CD33 (CD33 molecule)
- GRN (granulin precursor)
- CSNK2A1 (casein kinase 2 alpha 1)
- EFNA4 (ephrin A4)
- AFF1 (ALF transcription elongation factor 1)
- ATP5MG (ATP synthase membrane subunit g)
- TSPAN4 (tetraspanin 4)
- ST3GAL6 (ST3 beta-galactoside alpha-2,3-sialyltransferase 6)
- DYNC2LI1 (dynein cytoplasmic 2 light intermediate chain 1)
- ABCC6 (ATP binding cassette subfamily C member 6)
- PMP22 (peripheral myelin protein 22)
